CB-29-AX17_10uM
Homo sapiens, Harmonizome dataset NIBR DRUG-seq U2OS MoA Box Gene Expression Profiles

Dose=10uM, (2R,3S,5R)-5-[[4,6-difluoro-5-(4-phenylphenyl)-1H-benzimidazol-2-yl]oxy]-2-(hydroxymethyl)oxan-3-ol (Novartis, 90059455)

Link: https://pubchem.ncbi.nlm.nih.gov/compound/90059455
Set type: drug perturbation
Association: gene-drug perturbation associations by differential expression of gene following drug perturbation
Measurement: gene expression by RNA-seq

Increased expression (37):
ITM2C, SQSTM1, FTL, GDF15, CTSB, EIF4EBP1, DDIT3, FTH1, UPP1, KLHDC7B, RPL3, MT1E, CEBPD, RACK1, EEF1D, CST3, BEST1, DDIT4, VGF, CEBPB, ATF4, MRPL13, VEGFB, TRIB3, NPC2,
EGFL7, VAT1, ITGB5, MIMS2, CST7, EIF1, RPL15, TMEM134, NME4, NOP53, VEGFA, EEF1A1

Decreased expression (58):
TUBB4B JPT1 RRM2 PRDX1 DHRS2 TUBB TFDP1 MYL6 TUBA1B UBE2C RRP36 MAGED1 BIRC5 POLR2L COTL1 PCLAF HNRNPD DNAJA1 CENPM SNX5 PSMD2 CCT7 PFN1 XRCC6 PSMC3
UBB TPI1 HNRNPAB SRSF9 TUBG1 SNRPB PDLIM1 DTYMK SAFB DYNLL1 RANBP1 KRT10 PSMB5 KRT80 PSMD7 HSP90AB1 ANXA2 RAN ATG101 ATP5MC1 TIMM8B HSPG2 RBM3 MRPL14 PPM1G
ECHS1 REXO2 CENPE CENPX NEDD8 ILF2 CYCS YBX1
